Gene set: BRD-K94012289_OSI-027_MCF10A_24_h_0.12_um
Species: Homo sapiens
Database: Harmonizome dataset LINCS L1000 CMAP Signatures of Differentially Expressed Genes for Small Molecules
Set type: small molecule perturbation
Association: gene-small molecule associations by differential expression of gene following small molecule perturbation
Measurement: gene expression by L1000 assay

Increased expression (105):
- FSTL1 (follistatin like 1)
- FHL1 (four and a half LIM domains 1)
- IFITM1 (interferon induced transmembrane protein 1)
- ID4 (inhibitor of DNA binding 4)
- SERPINE1 (serpin family E member 1)
- CCNA1 (cyclin A1)
- TCEAL4 (transcription elongation factor A like 4)
- TANK (TRAF family member associated NFKB activator)
- SEL1L3 (SEL1L family member 3)
- TNFAIP2 (TNF alpha induced protein 2)
- FN1 (fibronectin 1)
- VAT1 (vesicle amine transport 1)
- TIMP3 (TIMP metallopeptidase inhibitor 3)
- INHBA (inhibin subunit beta A)
- MTSS1 (MTSS I-BAR domain containing 1)
- DEPP1 (DEPP autophagy regulator 1)
- MLPH (melanophilin)
- CHRDL1 (chordin like 1)
- LDOC1 (LDOC1 regulator of NFKB signaling)
- WASF3 (WASP family member 3)
- CAMK2N1 (calcium/calmodulin dependent protein kinase II inhibitor 1)
- CRABP2 (cellular retinoic acid binding protein 2)
- ITGB4 (integrin subunit beta 4)
- HES1 (hes family bHLH transcription factor 1)
- MVP (major vault protein)
- GDI1 (GDP dissociation inhibitor 1)
- EFNA1 (ephrin A1)
- CD9 (CD9 molecule)
- LAMA3 (laminin subunit alpha 3)
- MXRA7 (matrix remodeling associated 7)
- POLD4 (DNA polymerase delta 4, accessory subunit)
- SSPN (sarcospan)
- COCH (cochlin)
- MME (membrane metalloendopeptidase)
- PTN (pleiotrophin)
- ARPC1B (actin related protein 2/3 complex subunit 1B)
- MTMR11 (myotubularin related protein 11)
- PLIN1 (perilipin 1)
- P4HTM (prolyl 4-hydroxylase, transmembrane)
- DUSP4 (dual specificity phosphatase 4)
- LTBP3 (latent transforming growth factor beta binding protein 3)
- RGS5 (regulator of G protein signaling 5)
- GYPC (glycophorin C (Gerbich blood group))
- MCAM (melanoma cell adhesion molecule)
- GPM6B (glycoprotein M6B)
- SNCA (synuclein alpha)
- ITGA3 (integrin subunit alpha 3)
- MET (MET proto-oncogene, receptor tyrosine kinase)
- TFPI2 (tissue factor pathway inhibitor 2)
- KCTD12 (potassium channel tetramerization domain containing 12)
- UGCG (UDP-glucose ceramide glucosyltransferase)
- PTK2B (protein tyrosine kinase 2 beta)
- MAFF (MAF bZIP transcription factor F)
- SEC14L1 (SEC14 like lipid binding 1)
- ADIRF (adipogenesis regulatory factor)
- KDM3A (lysine demethylase 3A)
- SLC14A1 (solute carrier family 14 member 1 (Kidd blood group))
- AHNAK2 (AHNAK nucleoprotein 2)
- 1060P11.3
- KIF2C (kinesin family member 2C)
- LYPD1 (LY6/PLAUR domain containing 1)
- MYL9 (myosin light chain 9)
- EFEMP1 (EGF-like fibulin extracellular matrix protein 1)
- TUBB2A (tubulin beta 2A class IIa)
- VEGFC (vascular endothelial growth factor C)
- MN1 (MN1 proto-oncogene, transcriptional regulator)
- TACSTD2 (tumor associated calcium signal transducer 2)
- TPBG (trophoblast glycoprotein)
- ATP2B1 (ATPase plasma membrane Ca2+ transporting 1)
- BNIP3L (BCL2 interacting protein 3 like)
- CCNG2 (cyclin G2)
- GRN (granulin precursor)
- THBS4 (thrombospondin 4)
- AGR2 (anterior gradient 2, protein disulphide isomerase family member)
- AREG (amphiregulin)
- TSPAN4 (tetraspanin 4)
- FAXDC2 (fatty acid hydroxylase domain containing 2)
- IGHM (immunoglobulin heavy constant mu)
- FLNA (filamin A)
- AMOTL2 (angiomotin like 2)
- MUC1 (mucin 1, cell surface associated)
- GPX4 (glutathione peroxidase 4)
- ARMCX2 (armadillo repeat containing X-linked 2)
- ADH1B (alcohol dehydrogenase 1B (class I), beta polypeptide)
- ARMCX1 (armadillo repeat containing X-linked 1)
- ADIPOQ (adiponectin, C1Q and collagen domain containing)
- LGALS3 (galectin 3)
- TNIP1 (TNFAIP3 interacting protein 1)
- ZBTB38 (zinc finger and BTB domain containing 38)
- NT5E (5'-nucleotidase ecto)
- EPAS1 (endothelial PAS domain protein 1)
- IGFBP7 (insulin like growth factor binding protein 7)
- SPARC (secreted protein acidic and cysteine rich)
- VCAN (versican)
- G0S2 (G0/G1 switch 2)
- LAMC2 (laminin subunit gamma 2)
- BHLHE41 (basic helix-loop-helix family member e41)
- GPR137B (G protein-coupled receptor 137B)
- TMSB15A (thymosin beta 15A)
- FABP4 (fatty acid binding protein 4)
- SRPX (sushi repeat containing protein X-linked)
- MAGED1 (MAGE family member D1)
- HLA-E (major histocompatibility complex, class I, E)
- SDC4 (syndecan 4)
- HBP1 (HMG-box transcription factor 1)

Decreased expression (39):
- DBF4 (DBF4-CDC7 kinase regulatory subunit)
- CYCS (cytochrome c, somatic)
- AURKA (aurora kinase A)
- PARP2 (poly(ADP-ribose) polymerase 2)
- TMEM70 (transmembrane protein 70)
- CKS2 (CDC28 protein kinase regulatory subunit 2)
- HPGD (15-hydroxyprostaglandin dehydrogenase)
- ATF5 (activating transcription factor 5)
- PRSS3 (serine protease 3)
- SNAP25 (synaptosome associated protein 25)
- HACD3 (3-hydroxyacyl-CoA dehydratase 3)
- IL1R2 (interleukin 1 receptor type 2)
- PLAC8 (placenta associated 8)
- VSNL1 (visinin like 1)
- GAL (galanin and GMAP prepropeptide)
- GNAS (GNAS complex locus)
- TFF3 (trefoil factor 3)
- HMGCR (3-hydroxy-3-methylglutaryl-CoA reductase)
- IFI44 (interferon induced protein 44)
- NOP16 (NOP16 nucleolar protein)
- PHGDH (phosphoglycerate dehydrogenase)
- FASTKD5 (FASTK mitochondrial RNA regulator 5)
- SPP1 (secreted phosphoprotein 1)
- FRAT2 (FRAT regulator of Wnt signaling pathway 2)
- PRPF4 (pre-mRNA splicing tri-snRNP complex factor PRPF4)
- AKR1B10 (aldo-keto reductase family 1 member B10)
- SKP2 (S-phase kinase associated protein 2)
- MARS1 (methionyl-tRNA synthetase 1)
- CD320 (CD320 molecule)
- DNAJA1 (DnaJ heat shock protein family (Hsp40) member A1)
- PSAT1 (phosphoserine aminotransferase 1)
- MYBL2 (MYB proto-oncogene like 2)
- TXN (thioredoxin)
- HMGCS1 (3-hydroxy-3-methylglutaryl-CoA synthase 1)
- MMP12 (matrix metallopeptidase 12)
- MAP7 (microtubule associated protein 7)
- SORD (sorbitol dehydrogenase)
- CDC25A (cell division cycle 25A)
- AQP3 (aquaporin 3 (Gill blood group))
